Organism: Homo sapiens
Source: Harmonizome dataset LINCS L1000 CMAP Chemical Perturbation Consensus Signatures
Set type: small molecule perturbation
Association: gene-small molecule associations by differential expression of gene following small molecule perturbation
Measurement: gene expression by L1000 assay

Increased expression (194):
PTGIS, BHMT2, HTR2C, COL5A1, CCN4, CRHBP, TEX30, STRN3, DUSP7, PKP4, CEP192, LRRC15, OMD, PTPRD, ST18, SUCLG1, AFM, SNAI2, CETN3, LDAH, EPYC, CPN1, AQP9, COL5A2, THPO,
SMTN, APOF, DGKB, HMG20A, F9, REXO2, GPX7, GABRR1, ADAMTS2, CYP2C9, GPX2, PCBP1, DCN, COL16A1, KCNB2, LUM, RNF44, AKR1D1, SPIN1, SNAPC5, CDYL, LPA, SOCS2, ELOVL6, ZNF24,
CCDC90B, CLDN16, TTR, MMP2, ERC1, DRD1, KDM8, OLFML3, FAT4, PRSS1, SMYD3, CD248, DHRS1, ST8SIA3, CHMP3, CYP4A11, OLFML2B, CALB1, TBL1Y, RECQL, EHHADH, TXNDC15, PTPN11, PLXNC1, C11orf24,
EEF1E1, FPR2, SOX15, KMT5B, C9, DPYSL3, PAFAH1B1, CALCA, FZD1, LPAR2, ASPN, PAH, MASP2, MTERF3, KCNJ1, MPHOSPH10, F12, ZNF692, NRG1, ADGRA2, RNF144A, CCT4, ATP11B, LARS2, NEDD4,
FGL1, ALDH8A1, ECM2, SLC12A1, KHDRBS2, ACAA2, GJB1, SLC12A8, G6PC1, SLC38A4, HOMER1, SERPINC1, KCNA5, PPWD1, NR1I3, ITGA4, CCND1, MYL12B, ANO1, GTF2IRD1, HOXA1, EPCAM, ADAMTS5, GLYAT, BICC1,
ROR1, WT1, FAM30A, XPNPEP2, H2AZ1, CALML3, AFDN-DT, LILRB2, SERPING1, KCNH6, MTX2, PLG, LRRC32, SKIC3, MICU1, PEX5L, RBM23, ZEB2, RIOX2, MRPL16, OGDHL, GYS2, HAO1, F2, SOD3,
IMPG1, HMGXB4, DUSP11, FCGR3B, PDGFRB, RALBP1, CMKLR2, SLC10A1, SOCS5, CEL, PIGK, APOBEC3A, APOA2, PDS5B, RECK, MAGEF1, ASXL2, PUM3, KNG1, NAB1, YIPF4, ZNF467, MCFD2, DEFB1, CHN2,
CREB3L1, CPN2, CRTC1, F10, SVIL, HGFAC, C9orf78, SMYD2, WDR77, UPK1B, F11, COL14A1, DPYS, GTPBP2, PHF20, ARGLU1, SERPINA4, MN1, VCAN

Decreased expression (202):
FRMD4A, MICALL2, MT3, PLP2, ADTRP, SYNGR2, PMP2, BIRC3, GPX4, GPD2, FABP7, VWA5A, NRXN1, ATP6V0D1, LGALS9, TRADD, MGST2, PEX16, MEP1B, PDK4, SLC25A1, TSGA10, SDHA, NR2E1, BAIAP3,
DNMT1, SMPD2, GOLGA2P5, NAGA, PLD1, ASTN1, UQCRC1, LYZ, PEX11A, SLC27A6, MAPK3, HLA-DQA1, EMP2, FCGBP, OAZ2, SDHAP1, EGLN3, SMARCD2, ADAT1, CTPS2, ATP1B2, CYSLTR2, COL4A3, TM7SF2, RNASET2,
ADGRL3, TAF15, KITLG, RENBP, PHKA1, CSNK1D, DLST, BRWD1, CST6, PIP5K1A, NUTF2, CHMP1A, STX4, CLN3, DNAI4, NDRG4, HEY1, NRCAM, GNAI2, DOCK3, BBLN, ADGRB2, SLCO1C1, GLUL, CDK16,
NEBL, SULT1A1, CS, VPS13D, EFNA4, MYO1A, CCL2, SIDT1, PIERCE1, KIF22, CACNA1I, MAX, FUS, SEMA5A, PSAP, MREG, OMG, CHI3L2, COLQ, DNM2, CCNO, SULT1A2, TLE3, FAT1, GLE1,
POM121L9P, IL17RC, ATOH1, SYP, MTMR12, PFKL, BCL7A, ACADS, CFAP410, CIB1, THRAP3, EPCIP, CRAT, NKX2-5, MARCHF6, SIRT7, DIO2, DCXR, FNTB, PAFAH2, CAMK1, ARL8B, EEF1A2, GRIN2C, GUCA2B,
ENTREP1, EIF4A1, RETSAT, FAR2, OLFM1, USP18, METRN, RAC3, IFT122, PRR14, COX6A2, ADCY6, GATD3, HLA-E, GABBR2, G6PD, MED9, POR, AHCYL2, HNRNPL, CHST5, HNF4G, NOSIP, PTEN, PPARD,
TTLL3, AP5Z1, BCO1, AKAP8L, ACADVL, CADM4, GABRB1, TCIRG1, HLCS, SLC16A10, LIMD1, GFAP, BEST2, TSNAXIP1, DBNDD1, ATP1A2, PDK3, EFNA3, ANGPTL4, SNF8, ANKRD40CL, LTF, SYBU, CORO1C, APOE,
TYK2, DRC4, RNASE6, ANKHD1, TBX10, CCDC33, ATG7, ADAM15, TMEM255A, NCKAP1L, HHLA2, SLC39A1, HLA-DQB2, PRMT7, HMOX1, RAB4B, TMED9, SMOX, MLYCD, SUSD5, TYROBP, ALDH3B2, GPRIN2, TNFRSF11A, AP1B1,
C3orf52, ARMC9

Set: BRD-K66282601
